CPC014 PC3 6H-BRD-K64857848-10.0
Homo sapiens, Enrichr library LINCS L1000 Chem Pert

Set type: genes differentially expressed after treatment with a drug or compound
Resource: https://clue.io/

Up-regulated or higher (74):
- CA12 (carbonic anhydrase 12)
- HAB1
- SZRD1 (SUZ RNA binding domain containing 1)
- CEP68 (centrosomal protein 68)
- ATP2B2 (ATPase plasma membrane Ca2+ transporting 2)
- SMC1A (structural maintenance of chromosomes 1A)
- ASAP3 (ArfGAP with SH3 domain, ankyrin repeat and PH domain 3)
- OGFRL1 (opioid growth factor receptor like 1)
- ABCC6 (ATP binding cassette subfamily C member 6)
- EML4 (EMAP like 4)
- CDK18 (cyclin dependent kinase 18)
- GNAI3 (G protein subunit alpha i3)
- NRTN (neurturin)
- LAP3 (leucine aminopeptidase 3)
- BAX (BCL2 associated X, apoptosis regulator)
- IKBKE (inhibitor of nuclear factor kappa B kinase subunit epsilon)
- FLAD1 (flavin adenine dinucleotide synthetase 1)
- CARMIL1 (capping protein regulator and myosin 1 linker 1)
- MIA2 (MIA SH3 domain ER export factor 2)
- P4HA2 (prolyl 4-hydroxylase subunit alpha 2)
- APMAP (adipocyte plasma membrane associated protein)
- AURKA (aurora kinase A)
- C11orf71 (chromosome 11 open reading frame 71)
- CFH (complement factor H)
- ENSA (endosulfine alpha)
- PTPRF (protein tyrosine phosphatase receptor type F)
- ABR (ABR activator of RhoGEF and GTPase)
- XK (X-linked Kx blood group antigen, Kell and VPS13A binding protein)
- CCDC59 (coiled-coil domain containing 59)
- HEXIM1 (HEXIM P-TEFb complex subunit 1)
- CEACAM1 (CEA cell adhesion molecule 1)
- DHRS12 (dehydrogenase/reductase 12)
- STX1A (syntaxin 1A)
- ZNF407 (zinc finger protein 407)
- EN1 (engrailed homeobox 1)
- OR1D2 (olfactory receptor family 1 subfamily D member 2)
- BIN3-IT1 (BIN3 intronic transcript 1)
- DHX38 (DEAH-box helicase 38)
- PRCP (prolylcarboxypeptidase)
- CA4 (carbonic anhydrase 4)
- LAMP2 (lysosome associated membrane protein 2)
- KCNK1 (potassium two pore domain channel subfamily K member 1)
- NRSN2 (neurensin 2)
- TMEM97 (transmembrane protein 97)
- EI24 (EI24 autophagy associated transmembrane protein)
- DPM3 (dolichyl-phosphate mannosyltransferase subunit 3, regulatory)
- ODR4 (odr-4 GPCR localization factor homolog)
- AP1S1 (adaptor related protein complex 1 subunit sigma 1)
- ANKRA2 (ankyrin repeat family A member 2)
- ABI2 (abl interactor 2)
- NOTCH1 (notch receptor 1)
- CCND2 (cyclin D2)
- YWHAE (tyrosine 3-monooxygenase/tryptophan 5-monooxygenase activation protein epsilon)
- COX7C (cytochrome c oxidase subunit 7C)
- RSU1 (Ras suppressor protein 1)
- DNAJC22 (DnaJ heat shock protein family (Hsp40) member C22)
- CALD1 (caldesmon 1)
- CLU (clusterin)
- APBB2 (amyloid beta precursor protein binding family B member 2)
- MGRN1 (mahogunin ring finger 1)
- ZNF91 (zinc finger protein 91)
- HDAC6 (histone deacetylase 6)
- APOE (apolipoprotein E)
- PLPBP (pyridoxal phosphate binding protein)
- TCP11L1 (t-complex 11 like 1)
- PSMG1 (proteasome assembly chaperone 1)
- CPA2 (carboxypeptidase A2)
- TBC1D9B (TBC1 domain family member 9B)
- ARHGAP28 (Rho GTPase activating protein 28)
- CENPN (centromere protein N)
- BCL7C (BAF chromatin remodeling complex subunit BCL7C)
- GZMH (granzyme H)
- ARHGAP33 (Rho GTPase activating protein 33)
- CDKL3 (cyclin dependent kinase like 3)

Down-regulated or lower (80):
- ACTR2 (actin related protein 2)
- ACTR5 (actin related protein 5)
- ADAR (adenosine deaminase RNA specific)
- AFF1 (ALF transcription elongation factor 1)
- AKIRIN2-AS1
- AKR1A1 (aldo-keto reductase family 1 member A1)
- ALDH18A1 (aldehyde dehydrogenase 18 family member A1)
- ALMS1 (ALMS1 centrosome and basal body associated protein)
- AMIGO2 (adhesion molecule with Ig like domain 2)
- AMMECR1 (AMMECR nuclear protein 1)
- APOBEC3G (apolipoprotein B mRNA editing enzyme catalytic subunit 3G)
- ARHGAP25 (Rho GTPase activating protein 25)
- ARHGAP32 (Rho GTPase activating protein 32)
- ARID4B (AT-rich interaction domain 4B)
- ARL2BP (ARF like GTPase 2 binding protein)
- ATF1 (activating transcription factor 1)
- ATRX (ATRX chromatin remodeler)
- AURKA (aurora kinase A)
- B4GALT1 (beta-1,4-galactosyltransferase 1)
- BAHCC1 (BAH domain and coiled-coil containing 1)
- BCKDK (branched chain keto acid dehydrogenase kinase)
- BCL10 (BCL10 immune signaling adaptor)
- BCR (BCR activator of RhoGEF and GTPase)
- BMP7 (bone morphogenetic protein 7)
- BRF2 (BRF2 general transcription factor IIIB subunit)
- CALY (calcyon neuron specific vesicular protein)
- CAPZB (capping actin protein of muscle Z-line subunit beta)
- CCDC106 (coiled-coil domain containing 106)
- CDC14A (cell division cycle 14A)
- CDK5RAP3 (CDK5 regulatory subunit associated protein 3)
- CENPM (centromere protein M)
- CENPS (centromere protein S)
- CLDN7 (claudin 7)
- CLEC4M (C-type lectin domain family 4 member M)
- CLINT1 (clathrin interactor 1)
- CLN5 (CLN5 lysosomal BMP synthase)
- CLTC (clathrin heavy chain)
- CXCL9 (C-X-C motif chemokine ligand 9)
- DDX3X (DEAD-box helicase 3 X-linked)
- DDX49 (DEAD-box helicase 49)
- DMAC2L (distal membrane arm assembly component 2 like)
- DNAJC9 (DnaJ heat shock protein family (Hsp40) member C9)
- DSP (desmoplakin)
- DYRK1B (dual specificity tyrosine phosphorylation regulated kinase 1B)
- EIF3M (eukaryotic translation initiation factor 3 subunit M)
- ELK4 (ETS transcription factor ELK4)
- FDFT1 (farnesyl-diphosphate farnesyltransferase 1)
- FGL1 (fibrinogen like 1)
- FHL2 (four and a half LIM domains 2)
- GAPDH (glyceraldehyde-3-phosphate dehydrogenase)
- GATA3 (GATA binding protein 3)
- GMIP (GEM interacting protein)
- GPATCH3 (G-patch domain containing 3)
- GPR161 (G protein-coupled receptor 161)
- GRIN1 (glutamate ionotropic receptor NMDA type subunit 1)
- H3C8 (H3 clustered histone 8)
- HFE (homeostatic iron regulator)
- HNRNPH2 (heterogeneous nuclear ribonucleoprotein H2)
- HNRNPH3 (heterogeneous nuclear ribonucleoprotein H3)
- IGHM (immunoglobulin heavy constant mu)
- JMJD6 (jumonji domain containing 6, arginine demethylase and lysine hydroxylase)
- KCTD5 (potassium channel tetramerization domain containing 5)
- LINC00574 (long independently transcribed non-coding RNA 574)
- LLPH (LLP homolog, long-term synaptic facilitation factor)
- LPGAT1 (lysophosphatidylglycerol acyltransferase 1)
- MARS1 (methionyl-tRNA synthetase 1)
- MFNG (MFNG O-fucosylpeptide 3-beta-N-acetylglucosaminyltransferase)
- MTCL1 (microtubule crosslinking factor 1)
- MVB12B (multivesicular body subunit 12B)
- NALF2 (NALCN channel auxiliary factor 2)
- NRAS (NRAS proto-oncogene, GTPase)
- NUP214 (nucleoporin 214)
- NUSAP1 (nucleolar and spindle associated protein 1)
- PCM1 (pericentriolar material 1)
- PIGV (phosphatidylinositol glycan anchor biosynthesis class V)
- PUM2 (pumilio RNA binding family member 2)
- TCEA2 (transcription elongation factor A2)
- TFDP1 (transcription factor Dp-1)
- TIAM1 (TIAM Rac1 associated GEF 1)
- TRAPPC6A (trafficking protein particle complex subunit 6A)
